ZM-241385
Homo sapiens, Enrichr library LINCS L1000 Chem Pert Consensus Sigs

Set type: genes differentially expressed after treatment with a drug or compound
Resource: https://maayanlab.cloud/sigcom-lincs/#/Download

Up-regulated or higher (245):
GATM, MMP19, CXCL8, GPNMB, MPO, EIF5, MAP3K7, ATP6V0D1, TM6SF1, LYZ, FAXDC2, SELENBP1, NPL, SLC35F2, DDAH2, PDGFA, APOC1, ESR1, AKAP12, NSDHL, ABHD6, THEMIS2, SUPV3L1, SRPX, TUBB2A,
BACE2, ZFPM2, VAT1, MT1X, TCEAL2, ODC1, SPRY2, CD22, CXCL6, SPP1, PTGES, CTNNAL1, MBNL2, MARCO, GREB1, MT1G, PDLIM5, FCGR2B, C1R, PTX3, CBR3, FBP1, CLU, PDZK1IP1, C5AR1,
EMX2, MDK, DDIT3, GALNT6, FCER1G, TXNDC9, ABHD4, MCUR1, PIK3C2B, ZNF423, SCGB1D2, RUFY3, RAB11FIP2, SLC25A37, DMTF1, CLC, GABARAPL1, HSPA6, JADE2, GLA, JPT2, MOXD1, AKR1C2, DIO1, SQSTM1,
ABCA8, RAB20, MPP1, SERPINB1, CCNF, ARG1, SERPINF1, TCTA, ZBTB20, PRKCQ, FGB, ABCG2, IL1R1, MT2A, RSRP1, NT5E, COL6A1, LIPT1, ALOX5AP, NDP, CDC42EP4, ACSM3, SLC2A5, PRTN3, STK10,
IL11RA, CLTA, CFI, SNCA, PNISR, CSRP1, PLXNA1, C7, EMP3, FTH1, MGST3, DCUN1D4, LTB, BIN1, NFATC3, CTSG, TFPI, BCHE, PLBD1, KHDC4, GRB14, TARP, CDH3, AKR1B10, WNT5A,
ELF1, VDAC1, FGR, VAMP8, JMJD6, PON3, HBB, CREG1, NQO1, MT1H, USPL1, S100A9, IGF1, BLVRB, PBX1, LY86, ACSL1, OXA1L, SUCO, IFI30, IGFBP6, ADGRE5, MYRF, FCGR3B, POMP,
ENPP2, RAD23B, UCHL1, NXF1, CSGALNACT1, SULT1C2, ZNF395, MT1HL1, MAF, AK1, MT1F, LTF, FCMR, MS4A3, S100A8, G6PD, GULP1, RESF1, PDCD4, PRP4K, FHOD3, RHOF, CD74, ARHGAP12, SELENOP,
HTATIP2, ELANE, ZMIZ1, MS4A1, TACSTD2, CYP4B1, SAR1A, TCN1, HMOX1, ANXA3, HNRNPA1, INSIG1, TWSG1, SERPINA3, ID4, DOK5, FCN1, BAG3, AKR1C3, PLTP, PSAP, AOPEP, MAFB, LTBP1, GRAMD1C,
SLC16A5, AKR1C1, GATA6, DBN1, CD19, CXCR5, ANG, BTK, SERPINA1, ANXA2, CXCL2, PTK2, ALDH1A1, CXCL5, SLC75A1, GYPC, DEFA4, LCP1, PIR, SLC22A4, PLIN2, SLIT2, FABP3, S100A11, MSLN,
ALOX5, CYTIP, N4BP2L2, PRG2, ABCC2, COLEC12, TLE1, CDKN1B, FABP4, TTR, LRP10, LYPD1, IER2, CYTL1, MSANTD2, CST7, HGD, HSPA1A, KEAP1, IL1R2

Down-regulated or lower (249):
ABHD17A, ACTA2, ADCY9, AGAP1, AKR7A2, AKR7A3, ANO3, APOLD1, AQP3, ARHGAP29, ARPP21, BBX, BCAM, CA12, CA2, CADM1, CALCA, CAMKK2, CAMSAP2, CAND1, CAP1, CCDC47, CCL11, CCL8, CCN2,
CCP110, CD320, CEACAM5, CEMIP, CES2, CHMP5, CIT, CNN3, COCH, COG7, COL11A1, COL3A1, COMP, COXFA4L2, CPE, CRLF1, CSRP2, CTSO, CXADR, CXCL10, CXCL9, CYP2J2, DAPK1, DDAH1, DIPK1A,
DNAJC12, DOCK4, DPYSL2, DPYSL3, DSC2, DSG2, DUSP10, DUSP7, EIF1AY, EIF5A, ENTPD3, EPS8L2, FABP5, FABP7, FAM149A, FAM171A1, FBN1, FBXO21, FZD6, G3BP1, GABRP, GADD45A, GALNT1, GALNT2, GBP1,
GDE1, GFRA1, GGH, GJA1, GNAI1, GNAS, GNPTAB, GOLPH3, GPATCH8, GPER1, GPM6A, GPM6B, GPR88, GSTM3, GUCY1A1, HACD2, HEY1, HMGB3, IDO1, INPP5A, ITGA3, ITGB4, ITM2A, KDM5D, KIF20A,
KLF5, KLK11, KRT14, KRT17, KRT5, KRT6A, KRT7, KRT8, LAMP3, LEF1, LGR5, LOX, LUM, LYPD3, LYPLA1, MAD2L1, MAGEA3, MAGEA6, MALL, MAP7, MAPK9, MARK4, MCTP1, MCTP2, MDM2,
MEST, MFAP3L, MFAP5, MFGE8, MICAL2, MINK1, MLLT3, MMP1, MMP11, MN1, MRPL17, MRPS2, MYB, MYLK, NDFIP1, NDUFA3, NEO1, NETO2, NFAT5, NID1, NID2, NPR3, NPY, NTM, NUAK1,
NUSAP1, OLFML2A, OSBPL8, PAEP, PCP4, PCSK6, PDE10A, PDGFRB, PDP1, PDZD2, PEG10, PENK, PERP, PGAM1, PHLDA2, PIEZO2, PIN1, PKM, PLA2G4A, PLAGL1, PLK2, PLPP2, PLS3, PLVAP, PLXNA2,
PLXND1, PNMA2, PODXL, POSTN, PPA1, PPP1R3C, PRDX4, PRKCA, PRSS12, PRSS8, PRUNE2, PSMD10, PTGER4, QKI, RAB14, RAB21, RAB40B, RAI14, RASGRP1, RBM15B, RBM34, RCN2, RGS1, RGS4, RGS5,
RNF167, RPS4Y1, S100A2, SCG2, SCNN1B, SDC1, SERPINA5, SFN, SIPA1L1, SKP2, SLC16A3, SLC26A2, SLC27A6, SLC37A4, SLC39A6, SMURF2, SMYD3, SNX10, SOD2, SPATS2L, SPINK2, ST6GALNAC5, SUB1, SULF1, SV2C,
TAC1, TAGLN, TARBP1, TBC1D9B, TCEAL9, TES, TFF3, THY1, TIMM22, TM4SF1, TMEM123, TMEM158, TNFAIP6, TNFSF4, TOMM34, TPD52, TPGS2, TSPYL5, UBB, ULK2, VLDLR, WFDC1, ZBED1, ZNF124
